# CA-60-LK14_0.1uM

Organism: Homo sapiens
Source: Harmonizome dataset NIBR DRUG-seq U2OS MoA Box Gene Expression Profiles
Set type: drug perturbation
Association: gene-drug perturbation associations by differential expression of gene following drug perturbation
Measurement: gene expression by RNA-seq

Dose=0.1uM, oxan-4-yl N-cyclopropyl-N-[[(3S,4S)-4-[[[4-methoxy-3-(3-methoxypropoxy)benzoyl]-propan-2-ylamino]methyl]pyrrolidin-3-yl]methyl]carbamate (Novartis, 59512435)

Increased expression (28):
RHOG, TUBB, GABARAP, SDC3, LBHD1, SEC61A1, MFAP2, NDUFS7, SERINC5, SV2A, PAFAH1B3, EXOC3, EIF5AL1, NDUFA11, HSD17B10, DYNLRB1, TMEM109, RPS15, TRAPPC1, TBCB, COX8A, PRAF2, MICOS13, SEZ6L2, FGD1,
EXOSC4, AXL, ECHS1

Decreased expression (95):
BRF2, SDHA, REXO2, MTURN, TPM1, GNAS, MFAP1, RAN, AP1G1, PRAME, TPT1, PHAX, EEF1A1, GCAT, ISCA1, RPS17, RPL4, PFDN1, EIF3M, CALM2, RPL27A, TUBB6, KNSTRN, RPL26L1, DHRS2,
TSLIG3A, CHCHD2, LDHB, GRPEL2, JPT2, NFKBIA, DYNLL1, GTF2E2, PDCD6IP, RPS23, COPS3, MRPS7, S100A10, TXNL4A, CHD6, PURB, KRT10, C8orf88, RPL12, RPL7, PIAS2, PCLAF, ELAVL1, GNAI3, RPL27,
EIF2S1, RPL23, RPL11, MTCH1, PRPSAP1, RPS12, RPS27A, RAP1B, YBX1, KCNC4, TLNRD1, RSL24D1, SND1, CAPN2, EIF2B1, FOCAD, WDR41, NUCB2, CDKN3, RPS4X, NDN, ZMPSTE24, AURKA, IGBP1, EEF2KMT,
ARPC2, HERPUD2, TXNRD1, HNRNPDL, TMSB10, KCNJ3, WDR59, HNRNPAB, MRPS14, RPS8, NME1-NME2, ZCCHC17, YAE1, RPL34, SLC25A21, SAP130, COX6C, NPM1, KTN1, RPL13A

Link: https://pubchem.ncbi.nlm.nih.gov/compound/59512435
